Organism: Homo sapiens
Source: Harmonizome dataset Tahoe Therapeutics Tahoe 100M Perturbation Atlas
Set type: drug perturbation
Association: gene-drug perturbation associations by differential expression of gene following drug perturbation
Measurement: gene expression by RNA-seq

Increased expression (100):
FTH1 NPM1 VIM GBE1 PRRC2C HSP90AB1 GOLGA4 VEGFA FNDC3B GAPDH P4HB TRIO EEF2 PKM TMEM165 POLR2A SMOX ERRFI1 NAP1L1 MYH9 P4HA1 CALR PHLDA1 TPM3 HDGF
ACBD3 HSP90B1 SRRM2 ENO1 HILPDA ENO2 TLN1 FLNA NAMPT ARID4B LOC112694756 RBM39 ASPH TPR RACK1 RNF145 EFNA5 ITGA1 RB1CC1 BNIP3 PNN PGAM4 HNRNPA1 SFTPA2 RPS2
RPL26 CLTC RSRC2 BHLHE40 POLR2B HUWE1 DOCK5 GPRC5A FAT1 HSPA8 RPS6 LUC7L3 SREK1 CENPF HSP90AA1 TMSB10 SLC2A1 EEF1A1 PRELID2 EYA1 EIF3A EGLN1 RTN4 KIF5B PCBP2
PPP1R15A FAM13A HIVEP2 SPTBN1 RO60 PRPF8 MTR SFXN1 APLP2 TNIP1 PAPOLA ETV6 NDRG1 RAB2A PNISR CNOT4 NRIP1 TMF1 RPL3 FNIP1 ATN1 NFE2L1 HSPA9 SUPT5H CREBRF

Decreased expression (100):
- CYP1B1 (cytochrome P450 family 1 subfamily B member 1)
- CXCL8 (C-X-C motif chemokine ligand 8)
- NRG1 (neuregulin 1)
- PTGS2 (prostaglandin-endoperoxide synthase 2)
- HSPA5 (heat shock protein family A (Hsp70) member 5)
- CANX (calnexin)
- ERO1A (endoplasmic reticulum oxidoreductase 1 alpha)
- MT2A (metallothionein 2A)
- FN1 (fibronectin 1)
- MKLN1 (muskelin 1)
- PDE4D (phosphodiesterase 4D)
- IER3 (immediate early response 3)
- RPL35A (ribosomal protein L35a)
- HLA-B (major histocompatibility complex, class I, B)
- TMEM156 (transmembrane protein 156)
- VCL (vinculin)
- SVIL (supervillin)
- PLEKHB2 (pleckstrin homology domain containing B2)
- ACTR2 (actin related protein 2)
- SLC25A36 (solute carrier family 25 member 36)
- RHEB (Ras homolog, mTORC1 binding)
- INTS6 (integrator complex subunit 6)
- RPS24 (ribosomal protein S24)
- H1-0 (H1.0 linker histone)
- SYT1 (synaptotagmin 1)
- IMMP2L (inner mitochondrial membrane peptidase subunit 2)
- RAD21 (RAD21 cohesin complex component)
- GFPT1 (glutamine--fructose-6-phosphate transaminase 1)
- ARPC2 (actin related protein 2/3 complex subunit 2)
- GNB1 (G protein subunit beta 1)
- TNFRSF10B (TNF receptor superfamily member 10b)
- ABL2 (ABL proto-oncogene 2, non-receptor tyrosine kinase)
- PGK1 (phosphoglycerate kinase 1)
- MBD5 (methyl-CpG binding domain protein 5)
- RAB3GAP1 (RAB3 GTPase activating protein catalytic subunit 1)
- ARL6IP1 (ARL6 interacting reticulophagy regulator 1)
- ASPM (assembly factor for spindle microtubules)
- TPT1 (tumor protein, translationally-controlled 1)
- RAB1A (RAB1A, member RAS oncogene family)
- NFE2L2 (NFE2 like bZIP transcription factor 2)
- KLHL5 (kelch like family member 5)
- RPLP1 (ribosomal protein lateral stalk subunit P1)
- MT1X (metallothionein 1X)
- UGDH (UDP-glucose 6-dehydrogenase)
- RERE (arginine-glutamic acid dipeptide repeats)
- PELO (pelota mRNA surveillance and ribosome rescue factor)
- PABPC1 (poly(A) binding protein cytoplasmic 1)
- TFPI2 (tissue factor pathway inhibitor 2)
- FNDC3A (fibronectin type III domain containing 3A)
- TXNRD1 (thioredoxin reductase 1)
- TBC1D8 (TBC1 domain family member 8)
- THBS1 (thrombospondin 1)
- CAPZA2 (capping actin protein of muscle Z-line subunit alpha 2)
- YBX3 (Y-box binding protein 3)
- ZMYM2 (zinc finger MYM-type containing 2)
- ACTR3 (actin related protein 3)
- HIF1A (hypoxia inducible factor 1 subunit alpha)
- G3BP1 (G3BP stress granule assembly factor 1)
- FOXP1 (forkhead box P1)
- LTBP1 (latent transforming growth factor beta binding protein 1)
- OLA1 (Obg like ATPase 1)
- RPL34 (ribosomal protein L34)
- MTPN (myotrophin)
- DNM1L (dynamin 1L)
- DNAH14 (dynein axonemal heavy chain 14)
- ZNF217 (zinc finger protein 217)
- NTN4 (netrin 4)
- AEBP2 (AE binding protein 2)
- VDAC1 (voltage dependent anion channel 1)
- CHCHD2 (coiled-coil-helix-coiled-coil-helix domain containing 2)
- NCOA7 (nuclear receptor coactivator 7)
- KCNQ5 (potassium voltage-gated channel subfamily Q member 5)
- MAP1B (microtubule associated protein 1B)
- IFI16 (interferon gamma inducible protein 16)
- DDX5 (DEAD-box helicase 5)
- CXCL1 (C-X-C motif chemokine ligand 1)
- RPLP0 (ribosomal protein lateral stalk subunit P0)
- CPLANE1 (ciliogenesis and planar polarity effector complex subunit 1)
- AFTPH (aftiphilin)
- RHOBTB3 (Rho related BTB domain containing 3)
- S100A10 (S100 calcium binding protein A10)
- FBN1 (fibrillin 1)
- CYRIB (CYFIP related Rac1 interactor B)
- PLCB1 (phospholipase C beta 1)
- MAP3K2 (mitogen-activated protein kinase kinase kinase 2)
- ZNF207 (zinc finger protein 207)
- COPB2 (coat protein complex I subunit beta 2)
- SPRED2 (sprouty related EVH1 domain containing 2)
- RPS20 (ribosomal protein S20)
- MORF4L2 (mortality factor 4 like 2)
- SMURF2 (SMAD specific E3 ubiquitin protein ligase 2)
- ZSWIM6 (zinc finger SWIM-type containing 6)
- SSBP2 (single stranded DNA binding protein 2)
- RPS5 (ribosomal protein S5)
- RPL19 (ribosomal protein L19)
- HPCAL1 (hippocalcin like 1)
- PDLIM5 (PDZ and LIM domain 5)
- SSH1 (slingshot protein phosphatase 1)
- RNF213 (ring finger protein 213)
- CCDC138 (coiled-coil domain containing 138)

Gene set: Naproxen_SW 900
Naproxen perturbation in SW 900 cell line (Tahoe Therapeutics)
